Organism: Homo sapiens
Source: Harmonizome dataset LINCS L1000 CMAP Chemical Perturbation Consensus Signatures
Set type: small molecule perturbation
Association: gene-small molecule associations by differential expression of gene following small molecule perturbation
Measurement: gene expression by L1000 assay

Increased expression (252):
LINC00652, MRPL12, NME1, FAM76A, PPP4C, TSPAN9, ARPC1B, GPS1, MPG, KIF25, WSB1, RUSF1, HGS, RAB31, MMP27, GRM1, NELFB, HSPBP1, GRM4, BICDL1, RPS6KA4, CBX8, TRMU, UCKL1, TECTA,
ABCB8, ARL6IP4, TMEM223, TFDP3, HEMK1, H2AX, SLC25A11, CENPX, TRIM31, MCRS1, ARF5, OXLD1, VPS51, CPNE1, ARFGAP3, POLD2, STAMBP, SIPA1, HMBS, CST8, GRM6, GABRA1, CXCL5, GABRA6, BCS1L,
OGFOD3, SPEG, RWDD2B, SLC25A6, PTK7, YIPF2, SDC1, ABHD17A, PTPA, SPTB, TSPAN5, G0S2, MRPS34, RHBG, MRPL2, DIPK2B, ASPSCR1, SNX17, DTYMK, ULBP1, MACROD1, MRTO4, HEMK2, MLST8, SARS2,
ZNF702P, COPS7B, OR7E24, EIF4EBP1, LATS1, AUP1, MRGBP, SLC2A4RG, CIRBP, EGFL7, TBC1D29P, EMC9, TWF2, LINC00339, SLC25A30, POLR2E, MAGOHB, U2AF2, OGDH, MIR124-1HG, DPM3, SCAND1, KRT31, TRMT112, COPS6,
TARBP2, WSCD2, MPST, H1-0, GINS1, CDK10, PKD1L1-AS1, DGKZ, RALY, CXCL3, PRMT1, H2AC13, UBXN6, CTDSP1, MRPL58, SURF1, GYPC, ASIC1, CACNB4, THAP4, BTBD2, RIC8A, CBLIF, ILK, BOLA1,
ZBTB44, SPHK1, WDR70, CNTFR, DUSP21, TPM1, AAK1, ENTR1, IFT46, KCNJ3, COMMD4, CNGB3, ACTR1B, LGALS1, CYC1, CRTAM, C1orf159, GSS, PSMD13, SLC25A10, RECQL4, NABP2, EN2, CARS2, TAF6,
NIT1, IGFBP7, PRDM12, CCL21, ERCC1, UBE2I, VEGFB, KIRREL1, NRN1, IRX4, TIPRL, PGLS, SHARPIN, UROD, PSMB6, DLK2, ZNF226, BET1L, POMGNT1, ATP5F1D, KRT33A, SFI1, PCDHGA10, VAX2, OR7C2,
C1orf105, IFNA4, SNRPN, SOSTDC1, NXPH3, CSN3, MZT2A, ATP4A, BCL7C, PTDSS2, GSK3A, TBL3, FGGY, VASP, DMBT1, KDELR1, RAD23A, SLC22A14, COA3, LSM4, C11orf21, RSRC1, FRS3, ELP5, PKD1,
CBY1, FAM86C1P, POLR2H, TAS2R13, ADGRE2, TSPAN4, GLB1L, PMM2, CDH16, GPX1, ELP4, ECI1, COX8A, ATP12A, TFAP4, APRT, OSM, RRP7A, MED15, AGBL5, COX10, SIRT6, FPGS, TEX13B, DYNC2I1,
MRPL23, TPD52L2, SFN, FAAP100, BANF1, GRINA, HSF1, PRLR, POLD1, DRC4, PEX10, BCKDK, S1PR4, EYA4, TMEM63A, ZP2, PTGES2, CAPZB, DCHS2, RHOC, TSR3, ARHGEF1, CHRNG, ALG12, NCR2,
GALE, MIS18A

Decreased expression (249):
USP6NL, IQGAP1, RPS23, HECA, SLC9A6, RPS10, ATF7IP2, HIVEP1, PITRM1, ZFC3H1, SRPK1, PAIP2B, SEC63, MTM1, CYB5R2, PLAG1, RPS18, APC, EPRS1, TRAPPC10, PRDM4, RPL7A, IK, RBM34, PDIA5,
AP3B1, EFNA1, TMEM164, SSH1, AGTPBP1, GRB10, FOXO1, ATP2A2, RPL21, MBTPS1, GREB1, HLA-B, MYL7, MAN2A1, PPP2CA, BTAF1, PALMD, EML1, ZNF106, RPL41, CAB39, SEL1L, DDX5, RIOK2, ACVR1B,
SRP14, UPF2, KIAA0232, GPATCH8, DDX24, SYNE2, PRG4, SEC31A, KLKB1, COBLL1, AARS1, ACLY, C9orf78, TRIM26, MYO1D, RANBP2, KHDC4, ZBTB39, WDR48, CLIC5, QKI, AASS, GCC1, RPS6KA3, MEF2A,
TMEM59, OSBP, TSPYL1, SOX3, PIK3R4, ENPP2, RAPGEF2, FIG4, RNF38, CPSF6, ARFGEF1, GNRH1, SH3BP5, SLC26A2, CDC37L1, ADAR, USP25, STAT1, GPR107, LCP1, FASTKD5, SLC35D1, SECISBP2L, ITPKB, PRDX6,
SEC61A2, BLTP3B, CEP55, RPS24, PIGA, HSP90AB1, CDK7, RTF1, PDIA6, STK38, CYLD, AIFM1, ATXN7, PLAGL2, CNOT1, ZNF184, MTMR4, ZC3H11A, YTHDC1, MTO1, ORC1, PDZD8, AFG2B, RAB21, AHCTF1,
CDK2, NIN, RPS15, RPL9, TPR, GNE, DNAJA1, CRYBG1, HSD17B4, TAP1, PRP4K, SECISBP2, ERC2, NMNAT2, OGA, RPL23A, WDR37, RBBP6, PPM1B, FAM168B, AFF1, GAB2, UPF3B, AGO2, RSRP1,
USP9X, MIEF1, CENPC, FBXW11, SERINC5, RAB3GAP2, NTRK1, PLCL2, CRY2, GYG2, RPL4, HSPA12A, POGK, GIGYF2, CDV3, ZC3H14, HEXIM1, RPS14, RPL31, ZFAND5, IQCB1, ARID3A, ELOA, SLC33A1, BRAP,
EEIG1, MOAP1, HSPB8, PLP1, ATG2B, ZBED4, HLA-C, LARGE1, TPPP3, AACS, ITFG1, CPEB3, RNF8, MBD1, EPM2A, ATXN3, ZNF227, QRICH1, APOL6, SLC6A2, XBP1, EDRF1, STK38L, NKTR, NT5C2,
PITPNA, ADI1, RALGPS1, KDM6A, B4GALT4, PEX1, DST, OR7A10, MSL3, ZDHHC6, NAP1L3, CPT2, ECPAS, CLTC, PRRC2C, MCCC2, LRAT, BEST1, MAN2B2, BAG5, KDM2A, CCNJ, USP53, YTHDF3, HNRNPAB,
EFCAB14, SRPRA, DENND1B, ISOC1, BRPF1, ANKS1A, JADE3, TSLIG3A, RFC1, PROSER1, OVGP1, CAPN7, TRIM27, ZRSR2, FHOD3, PDCD4, TULP4, GAL3ST4, CTSZ, WDR19, DRD4, ATXN1, YY1AP1, XPOT

Set: BRD-K38966099
